Inverse Data-Driven Modelling Phgdh GSE118119 1
Mus musculus, Enrichr library RNAseq Automatic GEO Signatures Mouse

Study: GSE118119
Set type: genes differentially expressed between conditions of a GEO RNA-seq study

Up-regulated or higher (250):
Panx1, Skil, Reps2, Pgk1, Hsd3b7, Ugt1a6a, Papss2, Cat, Stim1, Dhx33, Qki, Cd9, Rpl17, Stx12, Lpin1, Ldlr, Mmp12, Rps12-ps3, Ftl1, Pecam1, Angptl2, Slc7a11, Itgam, Serpinb9, Mmp8,
Ywhah, Tuba1a, Mfge8, Ppfibp2, Psen2, Pomk, Tm6sf1, Tpt1-ps3, Malt1, Tnfaip2, Pacs2, Syvn1, Mknk2, Tnfsfm13, Pkm, Gabarapl1, Chuk, Gpr137b, Nampt, Atp6v1f, Fabp5, Rnf149, Smpdl3a, Creg1, Ppp4r3b,
Pam, Hmgn2, Bhlhe41, Mmp19, Akap13, Cd82, Prdx6, Fam98b, Rassf3, Mak16, Gclm, Stox2, Tmem184c, Fos, Yod1, Syne2, Ckap4, Clec4n, Tollip, Hbs1l, Ndufb9, Rapgef6, Rbms1, Sh3glb1, Mrps17,
Atp6v0a1, Gm15515, Calb1, C3ar1, Mylip, Slc11a1, Srp54a, Ass1, Ppp1r15a, Ipo7, Cyp4v3, Timm23, Rnf128, Cd300a, Tmbim1, Dcbld2, Hdac2, Prkaa1, Ube2b, Prdx1, Bcap31, Entpd1, Api5, Alcam, Ppp1cc,
Dap, Mettl9, Mark3, Dmxl2, Vim, Sbf1, Niban2, Nqo1, Tent5c, Lmbrd2, Rnf7, Fhip2a, Adipor1, Gsdme, Oas3, Tnfrsf1b, Pstpip1, Il7r, Fnip2, Phkg1, Rbm47, Rorb, Alas1, Id2, Pld2,
Apba1, Ttyh2, Rpl27-ps3, Camta2, Esd, Hvcn1, Vapa, Uimc1, Gadd45a, Slc41a2, Ptgr1, Rab3d, Gna13, Rhog, Pla2g7, Stxbp3, Il11ra1, Slc20a1, Rftn1, Tmed5, Upf2, Cyba, Map3k2, Clec4d, Srprb,
Phf5a, Gm29216, S100a11, Trp53inp1, Cd36, Emp1, Ugp2, Cd63, Adrm1, Mpv17, Gm45062, Rps6ka4, H6pd, Pgd, Phlpp1, Antxr2, Anxa5, Cab39, Ap3s1, Fth1, Fhl3, Tcea1-ps1, Slc15a3, Sec61g, Snd1,
Znrf3, Tmed9, Atg5, Maml2, Gsr, Slc3a2, Cyb5r3, Gse1, Treml6, Slc8a1, Abr, Ptpre, Otub1, Slc39a10, Sephs2, Srxn1, Scd1, Ctnnb1, Chpt1, Cdk7, Dgkq, Abcc1, Sec61a1, Pygl, Ms4a6d,
Emc8, Cd44, Ptgfrn, Gon4l, Fyttd1, Ggta1, Bnip3l, Csf2rb, Dpp7, Slc66a2, Mfap3l, Ythdc1, Osgep, Pi4kb, Tfam, Clec7a, Arrb2, Taldo1, Gm20605, Tmem87b, Cxcr4, Zbtb7a, Selenos, Anxa4, Golga7,
Phip, Mamdc2, Ms4a7, Asxl2, Ncf2, Slc46a3, Mindy1, RP23-296K6.1, Rhob, Soat1, Tceal9, Atp6v1b2, Slc17a5, AW822252, Ubb-ps, Plxna1, Gm19087, Ptms, BC004004, Lilrb4b, Pcyt1a, Mia3, Vps16, Rps25-ps1, H2-M2

Down-regulated or lower (250):
1700025G04Rik, Aacs, Abi2, Add3, AI607873, Akirin2, Aldh1a2, Alyref, Anapc16, Anapc5, Anxa3, Ap2m1-ps, Arap1, Arg1, Arhgap22, Arhgef1, Atad3a, Atg2a, Bcl2l13, Bdp1, Bltp2, Brk1, Bud13, C1qa, C1qb,
C1qc, C3, Cblb, Cbll1, Cbx3, Ccl22, Ccl6, Ccl9, Ccnd1, Cd74, Cdk13, Cep192, Cfh, Cfp, Cirbp, Clec12a, Clns1a, Clta, Cnnm3, Col1a1, Cox8a, Cpsf2, Crip1, Cryl1, Ctsc,
Cyc1, Cyria, Dab2, Ddx39a, Dennd6a, Dguok, Dip2c, Dnajc7, Dock5, Dok2, Dynlt1b, Eepd1, Ehd4, Eif3f, Eif5a, Emc10, Ephx1, Epsti1, Fam20c, Fam53b, Fcrl2, Fgd6, Flt1, Fn1, Fyn,
Gaa, Gab2, Gatm, Gcnt1, Glg1, Gm10175, Gm10273, Gm10275, Gm11847, Gm12918, Gm14326, GM20721, Gm28439, Gm5148, Gm5641, Gm6136, Gm8113, Golga2, Gpr107, Gpr68, Gpx1, Gramd1b, Grk6, Gvin1, H1f2,
H2-Aa, H2-Eb1, Hadha, Haghl, Hdlbp, Hectd4, Herpud1, Hmbs, Hmgb2, Hmgn2-ps1, Hnrnpf, Hr, Ifngr1, Il4i1, Ints6l, Irf4, Irf8, Irf9, Itch, Itgax, Itsn1, Kctd12, Kdelr1, Khsrp, Klf3,
Klf4, Kpna2, Lancl2, Lcp2, Lrch4, Lrrc25, Lsp1, Ltbp3, Maf, Map3k14, Map3k3, Mcf2l, Mcm4, Mcoln2, Med17, Mfhas1, Mgl2, Mki67, Mrc1, Mt1, Nacc1, Nav1, Nes, Nhp2, Nisch,
Nlrp1b, Noc3l, Nol12, Nr2c2, Nrros, Nxpe5, Pabpc1, Pclaf, Pdia6, Pdxk, Pgk1-rs7, Phc2, Pid1, Pitpnc1, Pld4, Plxdc2, Pnrc2, Ppp1ccb, Ptafr, Ptgs1, Ptprs, Pygb, Rbpj, Rcsd1, Retnla,
Rgl1, Ripk2, Rnase2a, Rnase4, Rnpepl1, Rpl15, Rpl17-ps9, Rpl19, Rpl26, Rpl27, Rpl31-ps8, Rpl32, Rpl39, Rplp0, Rps12, Rps14, Rps27a, Rps3, Rps4x, Rps7, Rrm1, Rrm2, Rrs1, Rsph3a, Rtl8b,
Samm50, Sap18b, Scai, Sdc3, Sec14l1, Sla, Setd5, Shkbp1, Siglec1, Gda, Slc25a5, Smc4, Smpd1, Snx6, Snx8, Socs2, Sos1, Sphk2, Srsf2, Ss18, Sulf2, Sumf2, Syncrip, Tardbp, Tbc1d1,
Tbc1d8, Tbce, Tent5a, Tgm2, Thap12, Tia1, Tmem143, Tmem176a, Tmem26, Tmem62, Tnip3, Tnrc6c, Top2a, Trf, Ttll4, Ttyh3, Tuba1b, Uba52, Ufc1, Uqcr11, Utp18, Vasp, Zfp281, Zfp36l1, Zfp68
